Gene set: Dexmedetomidine_MIA PaCa-2
Species: Homo sapiens
Database: Harmonizome dataset Tahoe Therapeutics Tahoe 100M Perturbation Atlas
Description: Dexmedetomidine perturbation in MIA PaCa-2 cell line (Tahoe Therapeutics)
Set type: drug perturbation
Association: gene-drug perturbation associations by differential expression of gene following drug perturbation
Measurement: gene expression by RNA-seq

Increased expression (100):
GPRC5A, POTEF, MT2A, MT1X, TXNRD1, TMSB10, TOP2A, PRRC2C, NUCKS1, MKI67, RTN4, CENPF, PABPC1, RAI1, FOSL1, RBM25, EEF2, KMT2E, CELF1, PRRC2A, KLF6, PTPN12, TNFRSF6B, PTMA, TMEM41B,
YBX3, EZR, RPL5, RBM39, BRD4, GARS1, TOP1, XPO1, KHDRBS1, FLNB, MATR3, ARL6IP1, POM121, NCOR1, PPP2R2A, WDR26, EIF4A1, LUC7L3, SRPK2, GPAT3, SLC20A1, RPL13A, KMT2C, SMC4, PRDX1,
DIAPH3, TNFRSF10D, PER1, ACTG1, SLCO4A1, FOXJ3, LUC7L2, TPX2, EIF1, SYNCRIP, IGF2BP3, BHLHE40, NOP58, FMNL2, ZMYND8, RPL17-C18orf32, TRA2B, HNRNPH1, TCERG1, PHLDA1, SRGAP1, PNISR, CKAP5, PUM2, RLF,
SINHCAF, EIF5B, PUM1, UBE2C, ASAP1, SON, SPRED2, RSRC2, EWSR1, CKAP2, ATP13A3, GTF2I, YWHAZ, PTBP2, POM121C, HJURP, SLC25A5, WSB1, IGF2BP2, DDX56, ATXN2L, EIF3A, OGA, LENG8, PCBP2

Decreased expression (100):
DST, NFAT5, GBE1, CD44, TP63, GAPDH, CADM2, HLA-B, HSP90B1, PSD3, CANX, SCD, HSPA5, CSMD3, HSP90AA1, EFNA5, IMMP2L, EPHA4, MYOF, DPYD, PRELID2, TTC3, VCL, ZSWIM6, ENO1,
ZDHHC14, RASSF8, EHBP1, SEMA3C, ARHGAP5, TNS3, RPS6, INTS6, GNPDA1, GNB1, TMEM123, NR2F1, RPL35A, IFI6, SP100, LDHA, PARP14, HDLBP, P4HB, EGFR, RAB7A, SEMA3A, LYST, SDK1, NPAS2,
TSC22D1, KCNMA1, LOXL2, TPT1, GOLGB1, RPS8, B2M, EXOC4, PLIN2, P4HA1, HOMER1, HDAC9, ZNF217, UBC, KTN1, RNF213, SLCO1B3, NEK10, DENND1A, MBD5, EIF2AK2, PDIA3, PDE10A, CXCL8, KDM4C,
LMAN1, GNGT1, CUX1, SLC39A10, DOCK11, LPP, HERC4, FNIP1, AGAP1, STAT1, ERRFI1, SOD2, SPDYA, BNIP3L, HSPH1, SQSTM1, SLCO1B3-SLCO1B7, RAD51B, GLG1, CLIP2, SUPT3H, CALR, AEBP2, COL5A2, IFIH1
